Organism: Homo sapiens
Source: Enrichr library LINCS L1000 Chem Pert
Set type: genes differentially expressed after treatment with a drug or compound
Resource: https://clue.io/

Up-regulated or higher (86):
- ACTB (actin beta)
- ADAMTS7 (ADAM metallopeptidase with thrombospondin type 1 motif 7)
- ADCK2 (aarF domain containing kinase 2)
- ADCY9 (adenylate cyclase 9)
- ADCYAP1 (adenylate cyclase activating polypeptide 1)
- ADSL (adenylosuccinate lyase)
- AK2 (adenylate kinase 2)
- AKT1 (AKT serine/threonine kinase 1)
- ALDH3B1 (aldehyde dehydrogenase 3 family member B1)
- ANKRA2 (ankyrin repeat family A member 2)
- AOAH (acyloxyacyl hydrolase)
- AOX1 (aldehyde oxidase 1)
- APIP (APAF1 interacting protein)
- APMAP (adipocyte plasma membrane associated protein)
- APOE (apolipoprotein E)
- ARL4C (ARF like GTPase 4C)
- ARPP19 (cAMP regulated phosphoprotein 19)
- ASB4 (ankyrin repeat and SOCS box containing 4)
- ASIC2 (acid sensing ion channel subunit 2)
- ASPN (asporin)
- ATP2B1 (ATPase plasma membrane Ca2+ transporting 1)
- ATP6V0E1 (ATPase H+ transporting V0 subunit e1)
- BABAM2 (BRISC and BRCA1 A complex member 2)
- BCKDHB (branched chain keto acid dehydrogenase E1 subunit beta)
- BLNK (B cell linker)
- BLOC1S1 (biogenesis of lysosomal organelles complex 1 subunit 1)
- BMP1 (bone morphogenetic protein 1)
- C2 (complement C2)
- CACNA1I (calcium voltage-gated channel subunit alpha1 I)
- CAPN1 (calpain 1)
- CAPN9 (calpain 9)
- CASKIN2 (CASK interacting protein 2)
- CCDC144A (coiled-coil domain containing 144A)
- CCKAR (cholecystokinin A receptor)
- CCNA2 (cyclin A2)
- CDKN2D (cyclin dependent kinase inhibitor 2D)
- CDO1 (cysteine dioxygenase type 1)
- CEP85 (centrosomal protein 85)
- CFH (complement factor H)
- CHKB (choline kinase beta)
- CLCNKB (chloride voltage-gated channel Kb)
- CLN5 (CLN5 lysosomal BMP synthase)
- CRB1 (crumbs cell polarity complex component 1)
- CTRB2 (chymotrypsinogen B2)
- DACT1 (dishevelled binding antagonist of beta catenin 1)
- DDR2 (discoidin domain receptor tyrosine kinase 2)
- DEFB1 (defensin beta 1)
- DLGAP2 (DLG associated protein 2)
- EIF1AX (eukaryotic translation initiation factor 1A X-linked)
- EPAS1 (endothelial PAS domain protein 1)
- EPS8 (EGFR pathway substrate 8, signaling adaptor)
- ESYT1 (extended synaptotagmin 1)
- ETAA1 (ETAA1 activator of ATR kinase)
- ETV2 (ETS variant transcription factor 2)
- GCAT (glycine C-acetyltransferase)
- GOLGA1 (golgin A1)
- GPER1 (G protein-coupled estrogen receptor 1)
- GPRASP3 (G protein-coupled receptor associated sorting protein family member 3)
- GYS1 (glycogen synthase 1)
- HESX1 (HESX homeobox 1)
- HLA-DRA (major histocompatibility complex, class II, DR alpha)
- IL17RB (interleukin 17 receptor B)
- IQGAP1 (IQ motif containing GTPase activating protein 1)
- LDHC (lactate dehydrogenase C)
- LIMCH1 (LIM and calponin homology domains 1)
- MELK (maternal embryonic leucine zipper kinase)
- MEST (mesoderm specific transcript)
- MGRN1 (mahogunin ring finger 1)
- MLLT11 (MLLT11 transcription factor 7 cofactor)
- MRPL15 (mitochondrial ribosomal protein L15)
- MTCL1 (microtubule crosslinking factor 1)
- NPBWR2 (neuropeptides B and W receptor 2)
- NPR2 (natriuretic peptide receptor 2)
- NUBP2 (NUBP iron-sulfur cluster assembly factor 2, cytosolic)
- OTOF (otoferlin)
- PKP3 (plakophilin 3)
- PLS1 (plastin 1)
- PPIL2 (peptidylprolyl isomerase like 2)
- PPP2R5B (protein phosphatase 2 regulatory subunit B'beta)
- PPP2R5D (protein phosphatase 2 regulatory subunit B'delta)
- SKIC2 (SKI2 subunit of superkiller complex)
- SPACA9 (sperm acrosome associated 9)
- SPAG7 (sperm associated antigen 7)
- TMEM230 (transmembrane protein 230)
- TMEM97 (transmembrane protein 97)
- WASHC3 (WASH complex subunit 3)

Down-regulated or lower (47):
- CDK2 (cyclin dependent kinase 2)
- CNTNAP1 (contactin associated protein 1)
- CMA1 (chymase 1)
- ALOX12B (arachidonate 12-lipoxygenase, 12R type)
- DNAJC9 (DnaJ heat shock protein family (Hsp40) member C9)
- GDI2 (GDP dissociation inhibitor 2)
- HLA-DRA (major histocompatibility complex, class II, DR alpha)
- PRKACA (protein kinase cAMP-activated catalytic subunit alpha)
- SESN1 (sestrin 1)
- SMYD3 (SET and MYND domain containing 3)
- FASLG (Fas ligand)
- CLCA1 (chloride channel accessory 1)
- CASP3 (caspase 3)
- CABIN1 (calcineurin binding protein 1)
- ARL1 (ARF like GTPase 1)
- COPB2 (coat protein complex I subunit beta 2)
- KIF18B (kinesin family member 18B)
- SRC (SRC proto-oncogene, non-receptor tyrosine kinase)
- GRAMD4 (GRAM domain containing 4)
- FKBP4 (FKBP prolyl isomerase 4)
- ARL6IP1 (ARL6 interacting reticulophagy regulator 1)
- ALOX12 (arachidonate 12-lipoxygenase, 12S type)
- APBA2 (amyloid beta precursor protein binding family A member 2)
- CNOT4 (CCR4-NOT transcription complex subunit 4)
- ADGRE3 (adhesion G protein-coupled receptor E3)
- ITCH (itchy E3 ubiquitin protein ligase)
- PAFAH1B3 (platelet activating factor acetylhydrolase 1b catalytic subunit 3)
- FHL1 (four and a half LIM domains 1)
- CTTN (cortactin)
- TPD52L2 (TPD52 like 2)
- DPP6 (dipeptidyl peptidase like 6)
- DGKA (diacylglycerol kinase alpha)
- ATP2C1 (ATPase secretory pathway Ca2+ transporting 1)
- HINFP (histone H4 transcription factor)
- SMNDC1 (survival motor neuron domain containing 1)
- H2AC6 (H2A clustered histone 6)
- ADAMTS6 (ADAM metallopeptidase with thrombospondin type 1 motif 6)
- MBNL2 (muscleblind like splicing regulator 2)
- SHB (SH2 domain containing adaptor protein B)
- UBE3B (ubiquitin protein ligase E3B)
- UBE3C (ubiquitin protein ligase E3C)
- RFX5 (regulatory factor X5)
- IFFO1 (intermediate filament family orphan 1)
- EED (embryonic ectoderm development)
- TIMM9 (translocase of inner mitochondrial membrane 9)
- DYRK1B (dual specificity tyrosine phosphorylation regulated kinase 1B)
- HS3ST1 (heparan sulfate-glucosamine 3-sulfotransferase 1)

Gene set: CPC019 VCAP 24H-BRD-K10649245-10.0
